Perturbed factor: E2F1 (DataSet_03_061)
Species: Homo sapiens
Database: KnockTF
Method: differential expression after knockdown or knockout of a transcription factor or cofactor; direction is not given

Most changed genes, in the source's order (500):
SAMD9, IFI44L, AGR3, IFI44, CMPK2, BST2, TRIM16, PSMB8, SCUBE2, IFI27, CRISP3, ABCA12, IFIT3, HMCN1, IFIT1, FGF13, DDX60, OAS2, HERC5, PSMB9, IFIT2, KRT6A, UBE2L6, SLITRK6, RLN2,
SYBU, CEACAM6, SULF1, TRIM22, TRANK1, MX2, NMI, PKIB, ASCL1, SLC2A10, UGT2B15, SHFL, DSCR8, CDH18, RTP4, CEACAM5, PLCB4, ELAPOR1, LAMP3, GBP3, COL3A1, OAS1, OPHN1, AGR2, SP110,
XAF1, ERRFI1, USP18, GALNT7, SH3BGRL, PARP12, BLNK, CSTA, MACC1, TFF3, TMEM140, ARRDC3, ITM2A, IFITM1, CLIC3, FAS, SCIN, BAX, H2BC4, UPP1, PRRG1, FSIP1, TAP1, MUCL1, VAV3,
UGDH, GRB14, IFIT5, MX1, NTN4, CXCL14, SPRR1B, S100P, UBE2E2, APOD, RIGI, LGALS3BP, GPX8, CALCR, CORO2A, NFKBIZ, PKIA, SOX2, UBE2M, FZD6, RAMP3, IL20, STAT1, COL5A2, PCDHB14,
OAS3, CALB2, ISG15, SLC16A14, MEIS2, CAV1, PARP9, SGPP2, SASH1, HERC6, PCDH8, MAP4K3, WIPI1, COL12A1, CDCA7L, BEX5, CYP1B1, BATF2, RAP2C, FHL1, NUCB2, NRIP1, BMP5, GLRA3, EHHADH,
NELL2, C9orf152, ID2, CPE, DDX60L, LOC100190986, PXDN, TRIM21, IFIH1, S100A14, C1orf210, SLIT2, TMEM87B, CAPN8, KLF4, MUC1, CCR1, UPK3A, PLSCR1, TAP2, AMIGO2, RDX, TPK1, CA2, PABPN1,
ARMCX1, LYSMD3, SP100, GFRA1, MATCAP1, LRFN3, TM4SF1, DTX3L, RERG, H2BC17, SNORA72, TIMP2, PRICKLE2, PCGEM1, CASP7, CD36, MVP, HINT3, HLA-A, TMEM123, SERPINA1, H4C8, ATP8B2, GPR137C, HNRNPA1,
DLST, SLC16A6, FBXL9P, CSGALNACT1, SEMA3C, GRAMD1C, WDR87, BMPR1B, B3GALNT1, PCDH10, RBM43, GCHFR, MARCKS, UBE2S, BAK1, NEIL2, STT3A, BCAS3, CCDC191, PCDH19, GLCE, EIF2AK2, ZDHHC1, P2RX5, TDRD7,
KCNJ8, CTSO, KLK11, ANXA1, S100A16, TFF1, BATF, SUCNR1, SAMHD1, FILIP1L, TRIM38, FOXI1, DUSP9, LXN, NLRC5, PFAS, MEFV, RNF149, CAPN2, PARP14, COL9A3, ATP6V1A, RAB30, SOD2, BNIP3L,
MAP2, TNFSF10, AHR, IKBIP, RIT1, SNRNP40, PLAT, DOK5, CTSH, PAPSS2, TMEM45A, ERC2, COL4A5, ADORA2B, IFT70B, ENPP5, ADAM2, SLC2A6, LOC155060, MOCS3, GPAT3, PLPPR5, ARRDC4, MAFG, RFPL3,
FAR1, SOX9, TRIB2, SLPI, WWP1, HAND2, RSAD2, IFI6, HLA-C, MBNL3, IMPDH1, LCN2, SKIC3, HPDL, GIMAP2, PAQR7, ADA, CTRL, CD59, C6orf141, HLA-B, EPHA4, ARNT2, IFI35, ARMCX3,
FLRT3, KISS1R, MAP3K14, FAM13C, HMGN5, CORO7, HOMER1, LRG1, DNAJC3, COL4A6, FCGRT, AREG, GPCPD1, GOLGA8A, NMU, SIDT1, KLHL13, NR1D2, ISL2, BACE2, CFAP44, WDR5B, TGFB2, LSM2, DNAJC14,
DISP2, LAMB2, OR5V1, DEGS2, PCDHB16, PDIK1L, ZNF680, TTC14, NIPSNAP3A, SPAG1, KRT20, VAV1, GNL3L, ST6GALNAC2, PFKM, BAMBI, DNM3, MOV10, DCP1B, SYTL1, AKR1C3, KIF3A, ZNFX1, H2BC21, FSD1,
MEIS1, FEM1C, SSC5D, APP, SPDYE2, MAST1, GNB4, SERPINA3, ZNF738, H1-9P, ENPP4, AP1S1, GRHL3, SFXN1, SYCP2, SDCBP, FOXB1, DPY19L2P2, ACADM, GPRC5B, ARMCX2, KIAA0040, SMAD1, RBM14, PEX12,
CST9L, TTC16, TIMM50, SERPINI1, CDK2AP2, KRT23, TRUB2, MPV17L2, THOP1, KAT2B, MLKL, CTNND2, LOXL1, NME6, MTFMT, ZNF785, CCNF, RND3, C9orf50, CRISPLD1, CDKN2D, ZNF708, RADIL, INHA, ZMAT1,
HAUS7, EGR3, KLHL15, RPS6KL1, SLC22A15, CD14, LOXL3, EBF4, CCL22, PRSS16, GPRASP1, KRTAP4-5, BEX2, CALCOCO1, ULBP2, GBP1, ADCY6, KCTD3, GALK1, WASF1, PRAM1, ATRNL1, CIRSR, FLYWCH2, TCF15,
IDH2, SETBP1, SGMS2, KLF10, PAN2, RRM2B, NPY1R, KHDC1, EVL, ZNF227, MTA1, AMT, CDC42EP2, OGDHL, STEEP1, SAXO6, SENP7, CYFIP2, EIF6, HSF2BP, HIF1A, PLPP1, STEAP4, NUPR1, PDZK1,
MYD88, GPRIN3, FPGT, ZNF354B, RASL11A, NPY5R, DMD, CCNL1, NINL, TMEM190, PCP4, PMAIP1, STXBP1, DEDD2, GORAB, ZNF268, COXFA4L3, KCNE4, LSM12, CACNA1F, DNAJC17, C21orf91, ROBO1, CDC20, ZDHHC23,
ADAMTS19, TMEM160, ZNF25, SLC35A5, S100A2, HHAT, E2F1, PARP10, IRF7, BMP2, PPID, NTHL1, RILPL1, HS3ST3A1, NDUFB7, S1PR3, EIF4EBP1, TLE2, HYMAI, H2BC11, CTBS, AKIRIN2, SOAT2, RSPRY1, TOMM40,
TBX4, TRPC1, NUP43, SLC39A7, ISG20, STC1, OASL, BCL7C, JSRP1, SGK1, CTSC, IGF1R, ZNF267, ZNF624, CCDC87, F2RL1, HDX, SLC16A1, CCDC68, PHF6, CALM1, STRADB, COQ3, IFITM3, DRAP1
